Organism: Homo sapiens
Source: Enrichr library RNAseq Automatic GEO Signatures Human
Set type: genes differentially expressed between conditions of a GEO RNA-seq study

Up-regulated or higher (250):
CREBL2, TSHR, PTF1A, EPB41L3, MAPK11, EBF3, AQP2, ST6GALNAC5, PAX4, GRM2, DCLK3, HOXC4, ATP2B2, COX4I2, CPLX2, HOXB5, EPHA5, PPP1R17, YPEL2, RTN4RL2, HRK, PDZD2, FHOD3, JPT1, ARID3C,
PLCL2, INSYN1, EPHA8, OTULINL, UBE2QL1, DUSP8, RAB2B, HLX, PAX5, ADAM11, SHISA2, SLC17A7, WI2-1896O14.1, PNOC, TBX5, FOXC2, PBX3, CEND1, BTBD17, MPPED2, CHODL, TMEM273, GPR6, TUNAR, GAL,
CEP15, NKX1-2, TTC7B, PLPP4, QRFPR, HMX2, TMEM233, SYN3, FOXL1, PPM1E, ATP6V1B2, CRYBG3, DOC2B, CLVS1, HRAS, GABARAPL2, PAK3, LHX1, HMX3, CASR, AIF1, KCNJ12, SERTAD4BP, FMC1, LCP1,
ADARB2, PRMT8, P2RX5, NT5C3B, COL14A1, PCBP3, CTNNA2, ZNF385D, SLC32A1, SCUBE1, GLP1R, DAAM1, GABARAPL1, SYT11, STAR, PROX1, CREG2, RNF152, OCA2, NTRK3, GFRA1, GPR101, CXCL12, DTD1, WSCD1,
GDI1, AC011043.1, LINGO1, SCG3, DHPS, CACNG5, SLC30A3, GRK5, GPR156, TMEM132E, PLCH2, BDKRB2, GCK, MPP1, ATP8A1, FNDC5, CASP3, TMEM114, ISL2, RPS6KA2, CHRNA6, PRKAG2, TACC2, CRACDL, C10orf71,
TRPC5, HOXB3, GAD2, KCNAB1, TNR, CAMK1, RAPGEF5, DPYD, WNK4, PTPRE, PRDM14, GABBR2, FEZF1, PPP1R1C, NANOS1, ELAVL3, ADD2, DCTN3, HTR7, ANKS4B, ONECUT2, KCNMA1, BARHL2, AMIGO1, OAT,
CHRNA1, KLHDC8A, ZNF536, PLCE1, EBF1, CDA, COL24A1, ACVR2A, MAPK12, KLHL13, ANKS1B, CYSLTR2, PEX5L, GSG1L, B3GAT1, SKOR1, PRLHR, HECW2, FAM78B, CHN1, ACSL4, IGSF21, POU6F2, TSPAN9, CNST,
FFAR2, TMEM169, ADAMTS2, TRIM54, PLCXD2, CAMKV, SEZ6L, ANKH, CACNG3, RGS7BP, ELOVL2, LOXL2, TUBB3, CHRM4, ELAVL2, FGF18, SLC17A8, ASB9, VSTM4, IRX6, GPR83, GABRR3, NPTX2, TMEM132B, MAPK8,
THSD7B, SGCD, FRMD7, CPEB4, PROKR2, LRFN2, CASZ1, NKAIN1, LHX4, SCN9A, RGS7, ESRRG, KIRREL2, MSC, DMRT3, KCNA3, CPLX1, SIM1, PPP1R1A, RYR2, CHST8, PTGDR2, PRL, FRMPD1, LHX5,
CYB561D1, GRK3, CPA2, PAX2, CATSPERQ, TAL1, CASQ1, ARK2C, RBFOX3, PRPH, KCNG3, CRMP1, KCNIP2, BASP1, PRKCE, CHAT, GPR142, GUCY2C, FSD1L, FRRS1L, CHRDL1, SKOR2, CNGA3, SCRT2, GJD2

Down-regulated or lower (250):
PHKA2, ADAM15, AHNAK, CLDN4, SLC10A7, GABRP, PCSK5, TENT5C, AXL, TTC7A, TXNRD3, PLCD3, C3orf52, CFTR, ECHDC2, MYL7, MFAP2, PDIA3, COL18A1, SCNN1A, LPP, COL4A6, TRPM6, DNAJC10, YAP1,
ADD3, SLC7A10, ANXA11, NPBWR1, MECOM, NOTCH2, CGN, SLC27A6, UGT3A2, RP11-244E17.1, HSPG2, FN1, FKBP10, PAQR5, CTDSPL, LSR, SPARC, ASPH, SOSTDC1, PLAAT3, FGB, PDIA6, ME1, HPDL, ADAMTS16,
MTUS1, KRT23, GRHL2, ARMC3, DDOST, LAMB2, ERBB2, GOLIM4, TRAM1, LY6E, MMP11, CYP2S1, LGALS3, CLDN7, GPC3, WLS, GOLM1, MSH6, NPC2, PLPP3, GSTA2, DNAJC1, DAW1, WDR49, NADK2,
LAMP3, TNFRSF10C, PHACTR2, SERTM1, IBTK, SOX17, EPCAM, RASEF, ATP1A2, SPEF1, TCTN3, SEMA3C, ITPRIPL2, TMED9, NOTCH3, B3GNT7, HHIP, MYH9, EPCIP, ZDHHC20, STT3A, ACSS3, MACC1, DSG2, GASK1B,
AL513122.2, AR, MYOF, CELSR1, ANXA3, CDS1, FLNA, AGTRAP, ARHGEF5, SLC34A2, TMEM125, VSIG1, RSPO3, B4GALT1, CLIC6, RPE65, TTC6, C1QL2, SLC1A3, DPP4, IL4R, EPHB4, MAN2B1, RHOD, F11R,
SMO, CPM, SLC18B1, NOS2, PPP1R3B, AKR1C3, LRRC8E, DCDC2, DAG1, SPTLC3, COL4A5, BCL9L, HTR1E, ROPN1L, MARVELD2, NQO1, DIAPH1, GRPR, PCDH7, CASP7, CAPN2, HSP90B1, ANKS6, STOM, PLPP2,
VANGL1, LAMA1, PDIA5, MAGT1, S100A11, TRAM2, SPAG6, SERPINF1, STEAP3, CIMAP3, ADGRV1, GGCX, LAMB1, ECEL1P2, CTSC, MORC4, AMACR, GALNT12, SERPINH1, FST, ACSF2, SLC5A3, PRCP, SYPL1, BMP5,
C6orf132, EGFLAM, GLB1, COLEC12, CST1, FAM3B, PXDC1, ESRP2, FUCA2, ZNRF3, NHERF1, COL2A1, SLC44A1, KIAA1217, PLA2G7, FGG, FGA, CST2, GSTA1, SHH, CDC20B, SULF1, ATL3, B4GALNT3, LRRC32,
RRBP1, PDGFRB, NOTCH2NLA, EDNRA, RREB1, TESK2, FRMD8, ZFP36L2, EVI5, POFUT1, WWC3, CHST6, CLDN6, ABCC12, APOE, RP11-467J12.4, TNFSF18, CTDSP1, TSPAN6, PTPN3, NFIC, DOCK8, ARHGAP10, GADL1, PRR15,
OCLN, FOLR1, EFNA4, SLC1A1, FOXA1, AREG, KIF1C, S100A16, PLTP, UGT2B11, IQGAP1, MAOB, ITGB5, GPR143, ARHGEF35, PTPN13, AHR, RDH10, CHI3L1, NEBL, BMP7, SAXO6, HES1, GGH, PHF11

Set: Pdx1 Ngn3 Mafa Transduced GSE133731 1
Study: GSE133731
